CRCGN016_MCF10A.WT.HP_24H:I09
Homo sapiens, Harmonizome dataset Carcinogenome Chemical Perturbation Carcinogenicity Signatures

sulfafurazole 11.22 um perturbation at 24 h in MCF10A.WT.HP (Carcinogenome)

Set type: small molecule perturbation
Association: gene-small molecule perturbation associations by differential expression of gene following small molecule perturbation
Measurement: gene expression by L1000 assay

Increased expression (4):
- VAV3 (vav guanine nucleotide exchange factor 3)
- NGRN (neugrin, neurite outgrowth associated)
- ACLY (ATP citrate lyase)
- CTNNAL1 (catenin alpha like 1)

Decreased expression (12):
- TUBB6 (tubulin beta 6 class V)
- HSPA8 (heat shock protein family A (Hsp70) member 8)
- DHRS7 (dehydrogenase/reductase 7)
- GDF15 (growth differentiation factor 15)
- BASP1 (brain abundant membrane attached signal protein 1)
- DNM1L (dynamin 1L)
- DERA (deoxyribose-phosphate aldolase)
- RNF167 (ring finger protein 167)
- CIAPIN1 (cytokine induced apoptosis inhibitor 1)
- KRT14 (keratin 14)
- ANXA2 (annexin A2)
- YARS2 (tyrosyl-tRNA synthetase 2)
